Organism: Homo sapiens
Source: Harmonizome dataset LINCS L1000 CMAP Chemical Perturbation Consensus Signatures
Set type: small molecule perturbation
Association: gene-small molecule associations by differential expression of gene following small molecule perturbation
Measurement: gene expression by L1000 assay

Increased expression (218):
EGFR, PIWIL2, HSDL2, PRAMEF11, RAB40AL, CASP6, RAMP3, GALR1, UFM1, SLC35A3, CARD14, CTSW, NECAB3, DBF4B, KLHL29, PARD6B, CBFB, NBR2, PSMB9, CYP1A1, TREX2, STEAP4, MSMB, HLA-DRB6, MYO16,
PPP1R26, MED4, ADRB2, ABO, ATOX1, SYTL2, TAOK1, SUPT20H, LCN1, HAPLN2, FEZ1, WFDC2, TNFRSF1B, LIFR, TBX4, NDUFS6, PTGES, PLGRKT, SLC4A7, FASTKD3, ANXA9, ITGB8, TRPM8, TMEM208, ZBTB20,
ALG5, TNFRSF9, GRIA4, S100A4, SOHLH2, EBNA1BP2, HAUS7, PDCD2, PAEP, KANK3, ZNF79, SLC25A30, PSMB7, DDX11, PCDHA10, POP4, ABCA4, SNRNP27, DISC1, ANOS1, ZNF606, MED31, GNLY, KPNA3, POU3F1,
BCAS3, CDC14B, SRPX2, HEY1, CRABP2, TMBIM4, GPALPP1, GPER1, AGMAT, ASPA, PREX2, CCDC102B, IFI35, TRAPPC13, CKAP2, ACSL5, RHBG, PSME2, SEC14L3, MB, LGALS3, TPSD1, DNAH17, PI15, EFNA2,
LACTB2, CXCL14, ASTN2, MRPS31, CD8B, SUMO3, KITLG, NDUFA8, CYP2U1, DCTPP1, ATXN7L1, FMNL1, SCRT1, TEX264, SOX21, ADIPOQ, EOGT, PCDHGA1, NPFFR1, ASCC3, RGS17, TSSK2, CRIP1, CITED1, RAE1,
EPB41L4A, ACSF2, ASMTL-AS1, HBB, SHH, HDAC4, RANBP17, SERPINB13, CENPX, PSPN, OR3A2, NOC4L, HAVCR1, CLEC1A, CASP1, BTBD18, G3BP1, FAM76A, ITGB7, SULT2B1, NEK3, CNTN2, DCPH1, RYR1, GRM4,
GABRE, NT5C3A, UCHL3, QKI, ZNF562, BLVRA, GJA5, KLRD1, DSE, ANGPTL7, S1PR5, ZNF785, MYLK3, SLC41A3, AKT1, C3, DNAJC17, CBR3, SPINK5, NAT1, ADCY1, CCZ1B, MLN, SUCLA2, SNX17,
CC2D1A, PRDM8, CHRNA9, SIX1, SULT1B1, CASS4, FAT4, PDE4D, H1-1, ZNF76, NEUROG2, PRRX1, MTMR10, GPR143, ACVRL1, IGFLR1, MICU2, ALX4, TACO1, CD19, CATSPERG, TMEM165, CDH18, NCR3, RPL23AP32,
MAP4K1, CCDC57, SNCAIP, FBXO2, DHX58, MIPEP, PRMT7, CCDC170, LBX1, IFI44, PKIA, SLC25A42, TSSK1B, LYL1, DNALI1, VPS26A, CYP2F1, ST3GAL4

Decreased expression (230):
NUCLEOLIN, PABPC4, MAST2, ANKRD55, GPBP1L1, GIGYF2, ELL, AMPD2, PLPBP, ACTN1, SLC8A2, EFCAB14, PPP1R10, DMPK, CHST1, FBXO46, DHDDS, JUP, OXSR1, MEF2D, MTUS2, LIG4, APLP1, MLXIP, ZNF281,
SLC43A1, MACROH2A1, DENND5A, RRP12, C2CD2L, PADI4, RSRC2, MSL3, AAMP, KLF8, DSP, ARHGEF2, CEP104, WHR1, AHCTF1, KCNH2, PLAUR, TEX2, MCM2, MAPK14, LLGL2, MSL1, REPIN1, FAM32A, USP25,
MAN2A1, NUMA1, BST1, ERLIN2, ANO1, EGLN1, GGA1, WIPF2, TNPO3, KAT6B, SRRM1, TBC1D1, INPP5A, RFC1, YRDC, PPP1R11, JUND, MYH9, YBX1, ITFG1, NUMB, CRELD1, BRD2, GYPC, SEC62,
UPF2, KCNN2, SLC2A3, ZSWIM8, PTPRN, ZC3HAV1, EYA3, ITGB5, EIF4B, PPME1, ICMT, RBMS1, NXF1, ITM2C, ABCF1, OBSL1, GORASP1, SRSF5, ZNF235, MAPK7, PADI2, PRDX1, STK25, BEX1, RTL8C,
BCL11A, SATB1, AKR1A1, PPFIA1, DPY19L2P2, TAF6, TESMIN, YTHDC1, LINC00115, SERPINB10, UBR2, UPF1, EEF1AKMT3, UQCRH, EIF4EBP1, EDRF1, SRSF4, CYLC1, ZMIZ1, ATP6V0A1, FAM13A, PPP1R15A, CDC42BPB, RAF1, ARHGAP17,
THUMPD1, CEBPD, RIPK2, HDLBP, RAB3GAP1, MTMR14, FASTK, AKAP9, PHACTR1, FKRP, RPS20, MAP1S, HSP90AA1, PLA2G1B, INTS11, PRTN3, ARID3A, IGF2R, ELMO1, PLCH1, CKAP4, KAT6A, TSC22D2, NOP10, ATAD2B,
DMWD, AMBRA1, SRP14, TBC1D4, PLSCR4, SCMH1, PANK4, TUT4, CYLD, DNAJA4, FNDC3B, MBNL3, ZFP36L2, AP3M2, TNFAIP8, MYLK, GREM1, TMEM204, TYW2, ARHGAP25, KLF7, PRKD2, PNRC1, THRA, TMBIM1,
HSPB1, CAMK2B, KLHL26, KPNA6, SCAMP5, CNNM2, MTCH1, CALCOCO1, MARK4, DYNC1I2, VPREB1, ARIH1, FZD5, ACTN4, RPS24, TRIM27, NOL9, B4GALT4, EI24, PLCD1, AMMECR1, BBS1, LRRFIP1, MORF4L2, HMGXB3,
CDC42EP2, SERPINB2, HSP90B2P, NKRF, SORBS2, OPRK1, LGR5, WAC, CNKSR2, CPN1, PROM1, BTAF1, FAM50B, PI4KA, PLAA, MEX3D, KLHL21, ANKRD13C-DT, RPS23, RRAGA, GNB5, MICU1, OS9, RPL27A, OTUB1,
OSBPL9, PDXDC1, STARD8, BTG1, RERE

Set: BRD-K89277562
